Organism: Homo sapiens
Source: Enrichr library LINCS L1000 Chem Pert Consensus Sigs
Set type: genes differentially expressed after treatment with a drug or compound
Resource: https://maayanlab.cloud/sigcom-lincs/#/Download

Up-regulated or higher (248):
ABCC4, ABHD6, ADAMTSL3, ADARB1, ADCY1, AGAP1, AHR, AKR1C1, AKR1C2, ALOX5, APMAP, AQP3, ARNT2, ASS1, ASXL2, AUTS2, AZU1, BARD1, BICC1, BMPR1A, BRD8, BRIX1, BTBD3, CALML5, CCNB2,
CCNF, CDCA3, CDCA4, CDK1, CELSR1, CENPF, CIT, CKLF, CLDN4, CLOCK, CNIH4, CNPY3, COL2A1, COL6A1, COL9A3, CST7, CTSG, CTSH, CXCL14, CYTL1, DAPK1, DEGS1, DGKD, DIAPH1, DLX2,
DNA2, DNM1L, DPP4, DSC1, DTL, DTX4, EAPP, EED, EIF3B, EIF5, ELANE, ELOVL4, EMP2, ENC1, ERBB3, ERLIN1, ETV4, EXPH5, FAP, FASTKD1, FASTKD5, FBLN1, FBLN2, FHOD1, FIS1,
FLRT3, FRZB, FXYD2, FZD10, GALNT6, GAS2, GAS7, GFRA1, GPER1, GPRC5C, GPX3, GRB7, GSTT1, GTSE1, HAL, HAT1, HEY1, HLA-DQB2, HNRNPAB, HOMER3, HOXA10, HOXC10, HOXC6, HSD17B2, IDH3A,
IFNAR2, IGSF3, IL1RAP, IMPA2, INAVA, INPP5A, IPO13, ITGAE, ITGB1BP1, JAG2, KHDRBS3, KIF14, KIF15, KIF20A, KIF20B, KIF23, KRT1, KRT10, KRT2, LAMB1, LAMP5, LGALS2, LGALS3BP, LGR4, LPCAT1,
LY6E, LYPD1, LYPD3, LYPLA1, LYZ, MAP4K5, MATN2, MCM10, MCM3AP, MCM6, MKNK1, MMP2, MRPS2, MSANTD2, MTRR, MXRA8, NEDD9, NEIL3, NNAT, NOTCH2NLA, NPAS2, NR2F2, NREP, NUP160, NUP210,
NUP85, NVL, NXN, OBSL1, OLFML2A, OPHN1, OPN3, OTULINL, PAK1IP1, PAXIP1, PCNA, PCOLCE, PDGFRA, PDZRN3, PLCB1, PLCXD1, PLEKHM1, PLK1, PLXDC1, POLE2, PPARG, PPFIBP2, PRAME, PRG2, PRP4K,
PRPF4, PTPN3, PTPRE, PTPRZ1, PYCARD, RAB11FIP2, RAB40B, REEP1, RETREG1, RIN2, RIPK4, RNF139, RPRD2, RTN2, S100B, SACS, SCAF4, SCD5, SCGB1A1, SCGB2A1, SCUBE2, SIRT3, SIVA1, SIX2, SLC20A1,
SLC23A2, SLC25A11, SLC35F2, SLC4A2, SLCO4A1, SNRNP25, SNRPB, SNRPG, SOBP, SOX9, SPC25, SPON2, SPRED2, SPRY2, SPRY4, SRGAP2, SRM, ST3GAL5, STUB1, SULT2B1, SUMO3, TACC2, TBC1D8, TBCD, TBXAS1,
TESC, TFDP1, TFRC, TGFBI, THAP11, TIMM8B, TIMM9, TIMP3, TM4SF1, TMEM165, TMPO, TNC, TPSAB1, TPSB2, TRIM9, TYROBP, USP7, VAMP8, VGLL4, WNT5A, ZBED5, ZDHHC11, ZIC1

Down-regulated or lower (238):
ABHD4, ABLIM1, ACKR3, ACTG2, ADAMDEC1, ADH1C, ADIRF, AGR2, AHCYL1, AIM2, AK4, AKR7A2, AKR7A3, AKT3, ALAS2, ALCAM, ALDH1A1, AMIGO2, ANXA1, APOC1, AQP1, AQP9, AREG, BASP1, BEX1,
BIK, BIRC3, BLVRB, BNIP3L, CAPN1, CAV1, CAV2, CCDC90B, CCL4, CCNG1, CD14, CD163, CD52, CD59, CDC20, CDKN1A, CEACAM6, CHGB, CIAO3, CLDN10, CLDN7, CLEC2D, CLU, CNN3, CREM,
CRK, CTTN, CXCL10, CXCL12, CXCL2, CXCL3, CXCL5, CXCL8, CYP4F3, DDIT4, DHRS9, DMBT1, DNAJC15, DNAJC6, DRC9, E2F2, EIF1AY, ELOVL5, ERAP2, FABP1, FAM107A, FAM171A1, FBXL5, FEZ1, FGF13,
FOXO1, FPR1, FTH1, FUCA1, FXYD3, GADD45A, GADD45B, GATA6, GBP1, GCH1, GCLM, GIMAP5, GLUD1, GLUL, GNAI1, GPR137B, GZMB, HACD1, HEBP1, HERC5, HMOX1, HSP90AA1, HTATIP2, ICA1, ICOS,
IFI16, IFI27, IFIT2, IFIT3, IFIT5, IFNG, IGFBP5, IL15, IL6, INSIG1, IRF6, ISG20, ITK, JAM2, KCNJ2, KDM3A, KLF2, KLF7, KLHL24, KLRB1, KRT19, KRT8, KRT81, LAMP3, LAP3,
LBH, LBP, LCK, LEFTY1, LMO2, LRRFIP1, LXN, LY96, MAGEA12, MAGEA3, MAGEA6, MAGED2, MAP1LC3B, MDFIC, MGST3, MICAL2, MMP1, MS4A1, MS4A4A, MSMO1, MT1E, MT1F, MT1G, MT1H, MT1HL1,
MT1X, MT2A, MXI1, MYBL1, MYLK, NAMPT, NAP1L3, NEBL, NFIL3, NPC2, NRCAM, NT5E, NUPR1, OLFM4, OPTN, OSTM1, PADI2, PCK2, PCTP, PEA15, PI3, PLOD2, PLPP1, PODXL, PPDPF,
PPOX, PRKCH, PROM1, PTGER4, PTX3, QDPR, RAB3B, RARRES1, RASGRP1, RBKS, REG1A, RELB, RRAGD, S100A2, S1PR1, SCD, SCG2, SDCBP, SELENOP, SELL, SERPINA3, SERPINB2, SERPINB9, SESN1, SFRP1,
SLC26A3, SLC2A10, SLC2A3, SLC38A1, SLC39A8, SLC4A1, SLCO1B3, SMAP1, SNAP25, SNCA, SNX11, SOD2, SPAG16, SPP1, SRPX, STC1, STOM, TDRD7, TFPI, TGM2, TMEM106B, TNFAIP3, TOX, TP53I3, TPD52,
TRIM22, TSC22D3, TSPAN5, TUBB2A, TUBB6, UCHL1, VEGFC, VPS35, XK, ZBED2, ZBTB38, ZNF586, ZNF91

Set: CT-7758
